Set: HYPOCHLOROUS ACID 24341 mouse GSE15457 sample 3386
Species: Mus musculus
Database: Enrichr library Drug Perturbations from GEO
Study: GSE15457
Set type: genes differentially expressed after treatment with a drug or compound
Resource: http://www.ncbi.nlm.nih.gov/geo/

Up-regulated or higher (110):
Hspa1b, Snord104, Hexim1, Echs1, Tex30, Ddit3, Bin3, H4c11, 4921531C22Rik, H4c3, Nupr1, Aig1, 2810427A07Rik, H2bc22, Sdhaf1, Rangrf, Ppp1r15a, Tuba1a, Tsc22d1, Ppp1r10, Taf1b, Gadd45a, Gngt2, Spidr, Nfu1,
Atraid, Rnaseh2a, H3c4, Osgepl1, Tfb2m, Vamp7, Lrr1, Aph1c, H1f4, Sar1b, H2bc18, Coq2, Mettl28, Fos, Eola1, Hebp1, Rcn2, Cysltr1, Cdkn3, Polr2k, Smim8, Serpinb6a, Rab26os, Prdx3, Ppih,
Gadd45b, Atpaf2, Vmp1, Cryzl1, Bloc1s5, Rad51ap1, Klf4, Ferry3, Tstd3, Ccnb2, Rasd1, Slc20a1, Tmem141, H3c2, 3110038A09Rik, Hspa2, Tefm, Gm9222, 9530053H05Rik, Ints11, Vps35, Ncapg, Mis18a, Dner, Gm13430,
Rgs2, 4930412F09Rik, Xrcc5, Alyref2, H3f3b, Gadd45g, Sgk1, Ift46, Sap18, Psmd6, Nanos1, H3c7, Rfc3, Fcgr2b, Cth, D4Ertd179e, Cadps, Clec5a, Crls1, Stambp, Cbr4, 3110040M04Rik, H2ac25, A130038J17Rik, H2bc13,
Grhpr, H3c14, Scnm1, Id2, Cyba, Bbs5, Hspa1a, LOC100503923, Tmem70, Trib3

Down-regulated or lower (490):
1200016E24RIK, 130004C03, 1500032P08Rik, 2210419D22Rik, 2310076G05Rik, 2410002F23Rik, 2610005L07Rik, 2610319H10Rik, 2900026A02Rik, 2900064B18Rik, 3110001I22RIK, 3110073H01Rik, 3830408D07Rik, 3830612M24, 4432414F05Rik, 4632427E13Rik, 4833441D16Rik, 4921509J17Rik, 4933411D12Rik, 5330406M23Rik, 5830411K21RIK, 5830427D02RIK, 5830469G19Rik, 5930436O19Rik, 6330407A03Rik,
6430501K19Rik, 6430537I21Rik, 6720403M19RIK, 8030494B02RIK, 9030419F21Rik, 9030607L20Rik, 9130221J17Rik, 9230108I15Rik, 9330112F22Rik, 9430025N12Rik, 9430034N14Rik, 9530029O12Rik, 9630010G10Rik, 9930017N22Rik, A030007N12Rik, A130001G05Rik, A130012E19Rik, A130019P10Rik, A130071D04Rik, A130078K24Rik, A130088B03Rik, A430061O12Rik, A430081F14RIK, A430102J17Rik, A430108E01RIK,
A530017D24Rik, A930004J17Rik, A930013F10Rik, AA409261, AA409587, AA415038, AA415437, Abl2, Actr2, Adam6b, Adar, Aebp2, Ago2, Ahctf1, AI195381, AI428301, AI503316, AI506816, AI842136, Akap8, Ank, Ankrd11, Ankrd50, Ap1ar, Ap1s3,
Arfgef3, Arhgap11a, Arhgap21, Arid1a, Arpc2, Arrb1, Ash1l, Asxl1, Atxn1l, Atxn2, AU014973, AU018740, AU019559, AU020206, AW046287, B130065D12Rik, B230213L16Rik, B230334L07Rik, B230337E12Rik, B930025B16Rik, Bach1, BB166591, BB182297, Bbc3, BC005537,
BC023969, BC028454, BC046401, BC048403, BC094435, Bcl2l11, Bcl6, Bcl9, Bend3, Bend4, Bhlhe40, Bicra, Blcap, Bptf, Brd4, C030046G05, C130034I24Rik, C130068B02Rik, C130098B18Rik, C3ar1, C430003N24Rik, C630016I17Rik, C77673, C78339, C79242,
C80258, C920009B18Rik, Camkk2, Casp8ap2, Cbl, Ccl4, Ccnd1, Ccnf, Ccnj, Ccnt1, Cdk6, Chd2, Chd7, Cic, Cltc, Cpsf7, Cramp1, Crebbp, Csrnp1, Cux1, D030029J20Rik, D10Ertd638e, D10Ertd709e, D11Ertd80e, D130023J23RIK,
D130084N16Rik, D19Ertd409e, D230019N24Rik, D230040J21Rik, D2Ertd612e, D2Ertd640e, D2Ertd93e, D3Ertd34e, D530037H12Rik, D5Wsu152e, D8Ertd51e, D930050J11, D9Ertd306e, Ddi2, Dennd4c, Dhdh, Dhx9, Diaph2, Dicer1, Dido1, Dleu2, Dmxl2, Dot1l, Dpy19l4, Dubr,
Dusp16, Dusp4, Dyrk2, E230008O15Rik, E2f7, E2f8, E330020D12Rik, E430010N07Rik, Egr3, Elovl6, Ep300, Epc2, Erdr1x, Etv3, Evi2a, Extl3, Fam168b, Fam222b, Fam53b, Fam53c, Fat1, Fbrs, Fbxl14, Fbxo11, Fbxo45,
Fbxw7, Fem1c, Fnbp1l, Fnip2, Fosl1, Fosl2, Frmd4a, Frs2, Fubp1, Fus, Gga3, Git1, Gk5, Gm10336, GM19270, Gm19313, GM19558, Gm19710, GM19773, GM19858, Gm20274, GM20309, Gm2590, Gm3579, Gm4432,
Gm8801, Gnaq, Gnl3, Gns, Golga4, Gon4l, Gpatch8, Gramd1b, Gse1, Gt(ROSA)26Sor, Gxylt1, Hapstr1, Hectd4, Helz2, Hhex, Hipk2, Hivep1, Hjurp, Hk2, Hmga1b, Hmgxb3, Hnrnpul2, Homer1, HPVC-PS, Hs6st1,
Hycc1, Hypk, Ice1, Id1, Ino80d, Inppl1, Irf2bp2, Itprid2, Itpripl2, Iws1, Jarid2, Jmjd1c, Junb, Kbtbd2, Kcnk6, Kdm6b, Klf13, Klf2, Klf6, Klf7, Kmt2a, Kmt2c, Kmt2b, Kmt2d, Kpna4, Larp1,
Larp4b, Lats1, Lcmt2, Ldlr, Lfng, Lmnb1, Lmtk2, LOC100503146, LOC100504120, LOC100504226, LOC100505087, LOC552906, Lonrf1, Lratd2, Lrp1, Lrrc58, Luc7l2, Macf1, Mafg, Mafk, Malt1, Map3k8, Mapk1ip1l, Mat2a, Max,
Mbd6, Mbtd1, Med13l, Midn, Mindy2, Mir17hg, Mir1949, Mir22hg, Mir99ahg, Mirlet7d, Mki67, Mlxip, Morc2a, Mrtfa, Msl1, Msl2, Mtmr12, Mysm1, N4bp1, Naf1, Ncoa3, Ncoa6, Ncor2, Ndel1, Ndrg4,
Ndst2, Neat1, Nemp1, Nfkbid, Nisch, Nktr, Nlrc5, Nol4l, Nr4a1, Sf1, Nrp2, Nrros, Nrp, Id3, Osbpl8, Pacsin2, Papolg, Pbrm1, Peak1, Per1, Phrf1, Phxr1, Plagl2, Plec, Plekhm2,
Plekho2, Pom121, Pou2f1, Ppan, Pprc1, Pptc7, Pkd2, Prmt2ip, Proser1, Prr14l, Prrc2b, Psmd1, Ptger4, Ptpn23, Ptpre, Pum1, Pum2, Pura, Purb, Pus3, Qser1, R3hdm2, Rab11b, Rabgef1, Ralgapa2,
Ranbp2, Rasa2, Rasgef1b, Rbm15, Rbm3, Rbm39, Rbms1, Rc3h1, Rere, Rhob, Riox1, Rnf111, Zfp36, Rnf145, Rnf169, Rnf216, Rnf44, Rnpc3, Rragc, Samd4b, Sbno2, Scaf1, Sec16a, Sec24a, Secisbp2l,
Sema4d, Sertad2, Setd1b, Sf3b3, Sh3bp2, Sipa1l3, Ski, Skil, Slc19a2, Slc26a2, Slc35d1, Slc35e2, Slc38a1, Slc38a2, Slco4a1, Smg7, Smndc1, Snhg26, Snx27, Sos2, Spag9, Spen, Srrm2, Srsf4, Srsf6,
Ssh2, Stx16, Susd6, Syvn1, Tab3, Tacc1, Tada2b, Taf15, Taf4, Tanc1, Tbc1d2b, Tbk1, Tent4b, Tet2, Tgif1, Thrap3, Timm9, Tm2d3, Tmem170b, Tmem181b-ps, Tmem245, Tmppe, Tnfrsf12a, Tnrc6b, Trappc10,
Trim25, Trim39, Trim56, Trrap, Tsc22d2, Tshz3, Ubap2, Ubr4, Uprt, Usf3, Usp10, Vamp2, Vps18, Wasf2, Wdr26, Wipf2, Wnk1, Yod1, Ythdc1, Ywhaz, Zbed4, Zbtb18, Zbtb34, Zbtb39, Zbtb43,
Zc3h4, Zc3hav1l, Zcchc14, Zfhx4, Zfp207, Zfp217, Zfp275, Zfp382, Zfp866, Zfp871, Zfyve26, Zmat3, Zmiz1, Znfx1
